arecoline-1303
Homo sapiens, Harmonizome dataset CMAP Signatures of Differentially Expressed Genes for Small Molecules

Set type: small molecule perturbation
Association: gene-small molecule associations by differential expression of gene following small molecule perturbation
Measurement: gene expression by microarray

Increased expression (98):
ITCH, PTCH1, TRPV6, ZBTB40, KIAA0319L, EML3, HSF1, FLVCR2, NCLN, SKIL, MTA1, CENPB, MUC8, BAZ1B, RAB3IL1, EMILIN2, SPAG4, DACH1, SLC19A1, PTCD1, CDC42BPA, ACADS, SCAMP4, NOCT, ARHGAP17,
FAM3A, SPART, SIN3B, ANKH, ATXN2L, DYRK3, ZNF574, ZBTB39, DNAJC8, PMP22, PTAFR, HIRA, MPZ, UTY, AP5Z1, BTBD2, ENTPD5, H2AX, BNC2, HCFC1R1, YIPF2, COMT, OAS2, MEF2D, SKIC8,
LDLRAD4, GMDS, GSK3A, MACF1, OPA3, CGREF1, SULT1B1, DGCR11, SEMA4G, CDK20, ZNF473, OASL, TSPAN32, KANK1, SBNO2, ABCC6, OBSL1, XKR8, SULT1A2, AGPAT4, SIRT5, POFUT1, HECTD3, MAP4, CCND1,
CREM, NPRL3, NPDC1, MIIP, RHOD, TMT1A, TAF1C, PRDM2, FAM86B1, DCAF15, SLC11A1, ADAP1, QTRT1, F12, NEFH, PHF1, LOC100287590, SPATA20, TRANK1, PSKH1, EGR1, DDX6, RET

Decreased expression (100):
ZW10, PARPBP, GABPA, ZNF701, MX2, ITGB7, RNF121, TDRD3, ZNF227, JADE3, ATG2B, C2CD2, TUFT1, PGPEP1, ADPRM, EML4, TRIM26, TLR4, MAP4K3, TM7SF2, NUDT2, ARG1, SERPINB10, ZFYVE21, ZNF770,
SLC41A3, AKTIP, FAM222B, B3GNT2, NR2C2, RNF19A, ERCC6L, ZNF557, EXOC5, UEVLD, DHX57, MANEA, TMEM230, NEAT1, LY96, EIF2S3, NABP2, ERCC2, PARG, PSMC3, TTC33, TRIM22, THEM6, LONRF3, GUF1,
BBS7, RHBDF2, SRD5A3, CLDND1, TCTN2, ZNF16, TMOD3, MED9, ZNF665, KLHL12, TLR1, MYBL1, TRPS1, DNAJC17, CEP85, C5, TOMM22, CEP170B, C10orf88, ZNF134, PCYOX1, ZSCAN16, SMG1, FCHSD2, LILRB4,
SGTA, AP1G1, BRIP1, ZNF273, ZNF83, SLFN12, ABHD17B, IFT81, LMAN1, KIF1B, ADAM10, TET3, ZNF767P, ADTRP, ZNF345, HP1BP3, LRRC42, PIM2, CWF19L1, DHRS9, HCFC2, CPTP, IKZF5, P2RX5, EFL1
